# (R)-Verapamil (hydrochloride)_CFPAC-1

Organism: Homo sapiens
Source: Harmonizome dataset Tahoe Therapeutics Tahoe 100M Perturbation Atlas
Set type: drug perturbation
Association: gene-drug perturbation associations by differential expression of gene following drug perturbation
Measurement: gene expression by RNA-seq

(R)-Verapamil (hydrochloride) perturbation in CFPAC-1 cell line (Tahoe Therapeutics)

Increased expression (100):
- SPTBN1 (spectrin beta, non-erythrocytic 1)
- APP (amyloid beta precursor protein)
- MYO1E (myosin IE)
- ARHGAP5 (Rho GTPase activating protein 5)
- NRIP1 (nuclear receptor interacting protein 1)
- DCBLD2 (discoidin, CUB and LCCL domain containing 2)
- ITGA2 (integrin subunit alpha 2)
- IGFBP3 (insulin like growth factor binding protein 3)
- TFPI (tissue factor pathway inhibitor)
- TGM2 (transglutaminase 2)
- EXT1 (exostosin glycosyltransferase 1)
- DOCK5 (dedicator of cytokinesis 5)
- FAM3C (FAM3 metabolism regulating signaling molecule C)
- PITPNC1 (phosphatidylinositol transfer protein cytoplasmic 1)
- ATP1B1 (ATPase Na+/K+ transporting subunit beta 1)
- ZSWIM6 (zinc finger SWIM-type containing 6)
- LCN2 (lipocalin 2)
- HIF1A (hypoxia inducible factor 1 subunit alpha)
- EFNA5 (ephrin A5)
- GAPDH (glyceraldehyde-3-phosphate dehydrogenase)
- HDAC9 (histone deacetylase 9)
- LDHA (lactate dehydrogenase A)
- MYOF (myoferlin)
- NFAT5 (nuclear factor of activated T cells 5)
- RIMKLB (ribosomal modification protein rimK like family member B)
- ELF3 (E74 like ETS transcription factor 3)
- BCL2L1 (BCL2 like 1)
- BICC1 (BicC family RNA binding protein 1)
- TPT1 (tumor protein, translationally-controlled 1)
- KRT19 (keratin 19)
- HIVEP2 (HIVEP zinc finger 2)
- SGMS2 (sphingomyelin synthase 2)
- NRG3 (neuregulin 3)
- CRIM1 (cysteine rich transmembrane BMP regulator 1)
- TMC5 (transmembrane channel like 5)
- BCAR3 (BCAR3 adaptor protein, NSP family member)
- ALCAM (activated leukocyte cell adhesion molecule)
- SH3KBP1 (SH3 domain containing kinase binding protein 1)
- TGFB2 (transforming growth factor beta 2)
- NDRG1 (N-myc downstream regulated 1)
- NRP1 (neuropilin 1)
- TM4SF1 (transmembrane 4 L six family member 1)
- FUS (FUS DNA/RNA binding protein)
- EPAS1 (endothelial PAS domain protein 1)
- NTN4 (netrin 4)
- PTPN14 (protein tyrosine phosphatase non-receptor type 14)
- KYNU (kynureninase)
- SEPTIN9 (septin 9)
- WWTR1 (WW domain containing transcription regulator 1)
- JAK1 (Janus kinase 1)
- ERRFI1 (ERBB receptor feedback inhibitor 1)
- EHF (ETS homologous factor)
- RPS4X (ribosomal protein S4 X-linked)
- IL6ST (interleukin 6 cytokine family signal transducer)
- TMEM51 (transmembrane protein 51)
- COXFA4L3 (cytochrome c oxidase associated subunit FA4L3)
- ZC3H12C (zinc finger CCCH-type containing 12C)
- AREG (amphiregulin)
- GPRC5A (G protein-coupled receptor class C group 5 member A)
- SEMA4B (semaphorin 4B)
- NEDD4L (NEDD4 like E3 ubiquitin protein ligase)
- SEC31A (SEC31 homolog A, COPII component)
- TBC1D8 (TBC1 domain family member 8)
- SLC25A37 (solute carrier family 25 member 37)
- RPS3 (ribosomal protein S3)
- SERPINB9 (serpin family B member 9)
- ADGRG6 (adhesion G protein-coupled receptor G6)
- HKDC1 (hexokinase domain containing 1)
- MORF4L2 (mortality factor 4 like 2)
- CANX (calnexin)
- ENO1 (enolase 1)
- EIF1 (eukaryotic translation initiation factor 1)
- ALDH1A3 (aldehyde dehydrogenase 1 family member A3)
- LOC102724023 (glutamine amidotransferase class 1 domain containing 3B)
- SFTPA2 (surfactant protein A2)
- FOXP1 (forkhead box P1)
- IFI6 (interferon alpha inducible protein 6)
- CD55 (CD55 molecule (Cromer blood group))
- CMIP (c-Maf inducing protein)
- SEMA3C (semaphorin 3C)
- KIF13B (kinesin family member 13B)
- FHL2 (four and a half LIM domains 2)
- IMMP2L (inner mitochondrial membrane peptidase subunit 2)
- PHF3 (PHD finger protein 3)
- ARHGAP26 (Rho GTPase activating protein 26)
- SERPINB1 (serpin family B member 1)
- CD2AP (CD2 associated protein)
- ITGB1 (integrin subunit beta 1)
- LMO7 (LIM domain 7)
- SLC35F5 (solute carrier family 35 member F5)
- RPS12 (ribosomal protein S12)
- SACK1A (scaffolding CK1 anchoring protein A)
- PRG2 (proteoglycan 2, pro eosinophil major basic protein)
- ABL2 (ABL proto-oncogene 2, non-receptor tyrosine kinase)
- FAM107B (family with sequence similarity 107 member B)
- FAAH2 (fatty acid amide hydrolase 2)
- GOLGB1 (golgin B1)
- RNF19A (ring finger protein 19A, RBR E3 ubiquitin protein ligase)
- SH3RF1 (SH3 domain containing ring finger 1)
- NOTCH2 (notch receptor 2)

Decreased expression (100):
ERO1A DTNA FUT8 POTEF SLC5A3 BCAT1 FTH1 LAMB3 RCOR1 LAMC2 HSP90AA1 RBPJ MAML2 RTN4 MEF2A PTMA JUP CP ANXA2 F3 CCNY AGRN SEMA3A FAM13A DYRK1A
TSC22D2 SLC2A1 ACTG1 ADAM9 CTNNA1 HSPG2 NCKAP5 MYH9 GRB10 FOSL1 LAMA5 VEGFA TAPBP PARD3 RAB6A MAP1B PDIA3 GSK3B TANC2 KDM2A RBM39 SLC6A14 SLC7A11 PICALM GNAS
KLF7 UBA6 TMEM165 ACTN4 ELL2 TMSB10 ZFAND3 MCU CLIC4 PLS3 ITGA6 MT1X CD47 RSAD2 TPM4 SPAG9 BNIP3 KDM5B AFF4 DIAPH1 KMT2C INSIG2 ADAM28 DIP2C MBOAT2
KANSL1 CDC42BPB HMGA1 SLCO3A1 SREBF2 UBE2D3 HMGCS1 RBCK1 RAP1B ESYT2 LOC112694756 BMPR2 SYNE2 PPP2R2A COPA RAB7A P4HB DDX17 BLZF1 ZNF292 ARHGAP32 MYL6 SLCO4A1 AHNAK ACTR3
